Gene list: LJP005 HEPG2 24H-HG-5-113-01-3.33
Species: Homo sapiens
Database: Enrichr library LINCS L1000 Chem Pert
Set type: genes differentially expressed after treatment with a drug or compound
Resource: https://clue.io/

Up-regulated or higher (39):
NNMT, MLPH, ADH1B, AXL, TNFAIP8, CAST, GSTZ1, CD9, INPP1, ST3GAL5, ACAT1, GLS, CARS1, GSN, AKR1C3, CBS, NAMPT, BDH1, SLC67A1, IGHM, RGS16, ADRB2, SFN, RHOQ, MAP1B,
MAOA, IDO1, ERBB3, TWF2, MT1X, RIPOR2, KRT5, AKR1C1, AKR1C2, GRB10, G0S2, SDS, CLEC2B, KRT14

Down-regulated or lower (62):
ACAT2, ADD3, ATAD2, BEX1, BIRC5, CADM1, CCNA2, CCNE2, CD24, CDC25A, CDC42, CDH11, CDK1, CIRBP, CLU, COL1A2, CYP51A1, DCN, DHCR7, EBP, ECT2, EFEMP1, EIF5, ERI2, FDFT1,
GATM, GJA1, GLIPR1, HMGCS1, IGFBP2, IGFBP5, KLK11, LIG1, MAD2L1, MATN2, MELK, MSLN, MSMO1, MYBL1, MYBL2, NR2F1, NREP, PBK, PEG3, PLK1, PLOD2, PSIP1, ROBO1, RRM2, SERPINE2,
SLC1A4, SPARC, SQLE, SULF1, TMPO, TRMT5, TUBB6, TYRP1, UBE2C, VCAM1, WNT5A, YKT6
